# Ventricles Utero Caffeine 5-9 GSE79013 1

Organism: Mus musculus
Source: Enrichr library RNAseq Automatic GEO Signatures Mouse
Set type: genes differentially expressed between conditions of a GEO RNA-seq study

Up-regulated or higher (249):
1500009L16Rik, Abra, AC149090.1, Ackr3, Acta1, Adam19, Adgra1, Adgre1, Amd2, Amot, Anapc7, Ankrd1, Ankrd10, Ankrd23, Ano1, Anxa1, Anxa2, Aopep, Aqp8, Arfgap3, Arhgap9, Armc2, Atf3, Atraid, B3galt2,
BC017643, Bex1, Btbd3, Btg2, C7, Ca11, Capza1-ps1, Casp1, Cd34, Cd55, Cd63, Cdv3, Cela1, Cep126, Cfh, Ckap4, Cnksr1, Col1a1, Col3a1, Col4a1, Col8a1, Cox19, Cpne4, Cpxm2, Creb5,
Cstb, Ctsk, Ddhd1, Dnai7, Dnajb1, Dnajb4, Dpm2, Dusp29, Dynll1, Dynlt1b, Eef1g, Emp1, Faap20, Fam114a1, Fbln1, Fbln2, Fbn1, Fbxl6, Fhl1, Fos, Fstl1, Fstl3, Fxyd6, Gbp6, Gcsh,
Gdf15, Gm12896, Gm13889, Gm14026, Gm14410, Gm14418, Gm15501, Gm4518, Gm6710, Gm7334, Gm7666, Gnb3, Gpm6b, Gpnmb, Grin2c, Grip2, Gsdma, H2-Eb1, H2-Q2, H2-Q7, H2-T10, H2-T11-ps, Hspb1, Hyi, Iah1,
Ier5, Ifi27, Ifi44, Ifit2, Ifit3b, Ifrd1, Igfbp5, Igfbp6, Igsf1, Igsf23, Il18bp, Itga9, Itgad, Jun, Junb, Kcnc1, Kcnj14, Kdelr3, Klf6, Klhl34, Lamtor3, Lars2, Lgals1, Lman1l, Lmod2,
Loxl2, Lrrc51, Lyrm7, Mad2l1bp, Maoa, Gck, Matn2, Mcrip1, Meox1, Mfap4, Mrpl55, Mt2, Mtmr6, Mtrnr2l7, Myo5a, Myot, Nabp1, Nek3, Nek8, Nmrk2, Nppa, Nppb, Nrgn, Nuak1, Nudt16,
Ocel1, Odc1, Olfml3, P4ha1, Padi2, Pam, Parp3, Parp9, Pbxip1, Pdcd7, Pea15a, Perp, Pet117, Pign, Pla1a, Plekho1, Pola2, Postn, Prnd, Psmb10, Pter, Ptgds, Ptgs2, Pxdn, Pyroxd2,
Qtrt1, Rab31, Rad1, Rap1b, Rbis, Rbm7, Rcan1, RP23-385G14.1, Rpl31-ps8, Rps12, Rsrp1, S100a11, Saa3, Sarnp, Sdf2l1, Sema3d, Serp1, Serpinb6b, Serpine2, Sgca, Sh3gl2, Slc24a2, Slc25a45, Slc37a2, Slc38a1,
Slc39a11, Spag4, Spag5, Sparc, Spc24, Spsb4, Stxbp1, Syngr1, Synpo2l, Sypl2, Taf6l, Tax1bp3, Tbccd1, Tceal7, Tdrd9, Tfcp2l1, Tgfb2, Thbs4, Tiam2, Tlr4, Tmem151a, Tmem192, Tmem43, Tmem52, Tmem62,
Tmsb10, Tnfrsf12a, Tnfrsf23, Tppp3, Tra2a, Trim12c, Trim47, Trim67, Trmt61a, Tspan12, Tspan8, Tubb2a, Twf2, Txndc5, Ubb-ps, Ube2ql1, Ugp2, Upp1, Vcan, Vgll2, Xaf1, Yju2b, Zdhhc16, Zfp442

Down-regulated or lower (250):
Ramp1, Foxo4, Gm7694, Cox10, Sbk3, Atf7ip, Acadm, Ca3, Gpt, AC109138.1, Dnph1, Zmiz1, H2-T22, Tspan5, Palld, Rtn4rl1, Ralgapa2, Abca7, Prdm16, Mylk4, Pcnt, Plekhh1, Tgfbr3, Eif3m, Egln3,
Gpr22, Bcl9l, Hacd3, Dnaaf9, Adcy6, Tmem50b, Gpr27, Castor2, Zfp551, Cacng6, Agpat3, Arhgap20, Hmgn5, Gm6563, Slc27a1, Kcnb1, Slc41a1, Glud1, Etfrf1, Pygo1, Nfe2l1, A530016L24Rik, Aqp4, Kif1c, Gm4366,
Mpc1-ps, Mylk3, Yae1d1, Fzd8, Snx15, Cyp2d22, Zhx3, Adcy5, Lrfn4, Ccl11, Amd1, Zfp972, Clcn1, Nrxn2, Rgma, Fam177a2, Adra1a, Ech1, Pla2g5, Spta1, Glns-ps1, Nt5c1a, Impa2, Extl3, Ahsg,
Grk3, Nav2, Drc8, Prrc2b, Agtpbp1, Fyco1, Wbp1l, Scn4a, Ttn, Rbsn, Ezr, Asap3, Decr1, Rps8, Asic1, Rsf1, Fign, Aff1, Mbd1, Myo18a, Epas1, Hlf, Kyat3, Ahdc1, Mpped2, Bcam,
Gon4l, Lclat1, Irx1, Tmc7, Dyrk1b, Klf11, Ank, Furin, Synpo2, Rcsd1, Pink1, Srp54b, Ppm1k, Arl2, Cerk, Pdzrn3, Lifr, Tmie, Ctnna3, Rexo1, Rasal2, Pdzd2, Scn10a, Pde11a, Adgrl1,
Gstm2, Epop, Fgf14, Slc17a7, Fmo2, Rhbdl3, Erc1, Hipk2, Gm14322, Ankrd63, Nudt4, Cmya5, Fgf1, Dglucy, Rad54l2, Rxra, Adora1, Abcd2, Ism1, Aldh1l2, Epb41, Zfp106, Stc2, Mindy4b-ps, Rabgap1l,
Gab1, RP23-220F20.2, Gm8113, Tbx5, Tns1, Tfdp2, Gal3st3, Fgf13, Angpt1, Iqsec1, Hcn4, Entpd5, Egln1, Pkp4, Lactb, Sec31b, Trp53inp2, Cmtm4, Grhl2, Nadk2, Cdk18, Kcnj2, Kif13a, Tshz1, Fbp2,
Rpa1, Kcnd3, Irx2, Crybg3, Paqr9, Selenbp1, Ces1d, Dab2ip, Isoc1, Dbh, Zfp512b, Tfeb, Irx3, Mmp15, Bckdhb, Lrp4, Nfic, Usp42, Cntn2, Kcnj12, Rere, Atp8a1, Zbtb16, Usp46, Pitpnm2,
Kcnj3, Polr1a, Spen, Aldh2, Fkbp5, Pm20d2, Acaa2, Spock2, Wee1, Syde2, 5830417I10Rik, Ivd, Gm5537, Nebl, Klhl41, Slc31a2, Khdrbs3, Slc44a2, Pde7b, Tbc1d16, Kcnh2, Carns1, Vasn, Snrpn, Cacna1g,
Cntfr, Acadsb, Kmt2b, Lgals4, Hdac5, Lrrc15, Cyp4b1, Nectin2, Dnajc7, Arhgap26, Gramd1b, Tuba1c, Kiz, Osbpl6, Egflam, Adcy9, Foxo1, Gcdh, Maob, Ccdc141, Mfhas1, Cacna2d1, Sv2a, Prn

Study: GSE79013
